Organism: Homo sapiens
Source: Harmonizome dataset CM4AI KOLF21J CRISPRi Gene Perturbation Atlas
Set type: gene perturbation
Association: gene-gene perturbation associations by differential expression of gene A following perturbation of gene B
Measurement: gene expression by RNA-seq

Increased expression (268):
FMR1NB, OXCT2, IRX4, ABCG4, LRRC55, PRR15L, GOLGA6B, FBP1, ALX1, GPR55, PLN, KCNMB1, ASB18, AXDND1, C5, CD22, TRHR, PRR22, KLF13, EVI2A, FPR3, ETV3L, MEP1B, SERPINB11, PLA2G2C,
CD209, PLEKHG7, MAGEA2, SLFN11, FOXA2, PCDHA3, BTLA, ADGRE3, NTRK2, COX7A1, AKAP4, SLC26A9, LAPTM5, TBX21, BCAR1, SLC22A16, NDRG3, HES4, ELK1, CPB1, DLX4, C8orf74, NUDT18, HBZ, CRYGN,
MMP20, TAS2R10, MRC1, CPLX3, BAAT, ZNF793, UBE2N, NCF1, KATNAL2, GJB5, FFAR4, OR2J2, SULT1A4, MYOM2, LYZL6, SLC9C2, BRINP3, BIRC3, KLLN, PRB4, LOC124900192, PLAAT4, ANGPTL8, STYXL2, STING1,
CES4A, GIPC3, DDC, SCEL, TRPC7, ELOVL3, FMO2, MLN, DNAI7, PRELID3A, LOC114841035, PNMA6F, ZNF593OS, H3C13, RHEX, DEFB131A, TENT5D, NFILZ, DEUP1, CATSPERZ, CFAP97D1, CCDC187, FOXN4, RAB37, LTF,
MIP, SCRT1, CBLN2, CD79A, ANXA10, CALCA, C3orf80, PIWIL3, TBL1X, TRIM60, VIT, GGT5, SH3TC2, KLRF1, ASIC3, WNT9B, CSTF2T, FGFBP2, OR2D2, IL1R2, ALG10B, RBM44, SBSN, GSN, RASAL3,
FAM186A, RHOXF2, OR2B11, MORN5, SCNN1B, CPD, HS3ST6, MBOAT4, ZNF365, EBF2, SLC17A8, FGR, IL17REL, RELN, SCNN1D, FRS3, TECRL, CSF3R, RUFY4, IFIH1, AKR1B15, TOPAZ1, OR1B1, ANKRD62, ACSBG2,
FCN1, SHOX2, OXGR1, MEFV, CER1, CBX2, ENTPD8, PCDHGA3, BAHCC1, CCDC185, DSC1, TEKT2, TEKT1, NPHS2, SPATA3, EFCAB3, FATE1, KRT222, FAM135A, CPSF4L, ZNF331, LCN1, SLCO1A2, MKRN3, CATIP,
PCDH12, CRYAA, FXYD2, PRG2, SERPINB8, GPD1, CLCA2, GALNT6, GCSAML, CDCP2, ANGPTL6, GPR142, CYP4B1, ADCY1, CYBRD1, ANK1, FOXS1, SGCA, RIIAD1, FGF4, DRC1, PFKFB1, CYSRT1, GBX1, POU4F3,
ADAM21, MT1M, DLX1, GH2, POTEI, CARNS1, STOX2, B4GALNT1, DMRT1, SCN3A, NUTM2B, GPR62, NPAS4, TRABD2B, PPP1R3C, GPR150, ADAP1, SLX1A, NKX6-1, TEX35, HTR4, CTRB1, ABCD2, PLGLB1, ZNF782,
UPK2, MRPL3, TSSK6, SYT5, QPCT, PTPN9, CPLANE1, SMPDL3B, USB1, LOXL1, METTL5, GPD2, MOSPD2, FAT2, RASSF6, ENPP6, IL23A, ITGA2B, STAG3, BRF2, ARPC1B, PLPPR3, RYBP, HHIP, NIFK,
TAB2, NEB, KREMEN1, PTPRM, ELMOD3, PIERCE2, RMP24, CERCAM, CAPRIN1, SLC19A2, MMD2, WWOX, SLC25A14, PRKD1, KCTD1, TSPAN33, SPMIP4, ZNF711

Decreased expression (123):
- PARP9 (poly(ADP-ribose) polymerase family member 9)
- BMX (BMX non-receptor tyrosine kinase)
- LRRC19 (leucine rich repeat containing 19)
- CA3 (carbonic anhydrase 3)
- GPX2 (glutathione peroxidase 2)
- LTBP4 (latent transforming growth factor beta binding protein 4)
- HPS5 (HPS5 biogenesis of lysosomal organelles complex 2 subunit 2)
- RPS19BP1 (ribosomal protein S19 binding protein 1)
- SLC25A3 (solute carrier family 25 member 3)
- WSB2 (WD repeat and SOCS box containing 2)
- NUDT16L1 (nudix hydrolase 16 like 1)
- DCBLD1 (discoidin, CUB and LCCL domain containing 1)
- EHD2 (EH domain containing 2)
- CRIP1 (cysteine rich protein 1)
- DPPA3 (developmental pluripotency associated 3)
- STK32C (serine/threonine kinase 32C)
- C16orf54 (chromosome 16 open reading frame 54)
- TPH1 (tryptophan hydroxylase 1)
- SNAI1 (snail family transcriptional repressor 1)
- BTBD19 (BTB domain containing 19)
- GMPPB (GDP-mannose pyrophosphorylase B)
- ATOH7 (atonal bHLH transcription factor 7)
- NPSR1 (neuropeptide S receptor 1)
- PEX26 (peroxisomal biogenesis factor 26)
- PLEKHM1 (pleckstrin homology and RUN domain containing M1)
- XPO6 (exportin 6)
- THAP2 (THAP domain containing 2)
- SDHAF3 (succinate dehydrogenase complex assembly factor 3)
- STAC3 (SH3 and cysteine rich domain 3)
- ARMCX5-GPRASP2 (ARMCX5-GPRASP2 readthrough)
- CYC1 (cytochrome c1)
- TBC1D3L (TBC1 domain family member 3L)
- STX11 (syntaxin 11)
- TMOD4 (tropomodulin 4)
- TMOD2 (tropomodulin 2)
- MARS1 (methionyl-tRNA synthetase 1)
- KDR (kinase insert domain receptor)
- GRB2 (growth factor receptor bound protein 2)
- CCDC14 (coiled-coil domain containing 14)
- GJA5 (gap junction protein alpha 5)
- NTRK1 (neurotrophic receptor tyrosine kinase 1)
- FAM168A (family with sequence similarity 168 member A)
- SLC35D3 (solute carrier family 35 member D3)
- PCDHA1 (protocadherin alpha 1)
- RPS12 (ribosomal protein S12)
- C5orf58 (chromosome 5 open reading frame 58)
- TMIE (transmembrane inner ear)
- LOC124904542 (uncharacterized LOC124904542)
- NPM2 (nucleophosmin/nucleoplasmin 2)
- PCDHGB1 (protocadherin gamma subfamily B, 1)
- RPA3 (replication protein A3)
- CHRNA3 (cholinergic receptor nicotinic alpha 3 subunit)
- PLAU (plasminogen activator, urokinase)
- OR56A1 (olfactory receptor family 56 subfamily A member 1)
- KLHL6 (kelch like family member 6)
- OAZ3 (ornithine decarboxylase antizyme 3)
- ZNF750 (zinc finger protein 750)
- CHST12 (carbohydrate sulfotransferase 12)
- SVOPL (SVOP like)
- SDS (serine dehydratase)
- TMEM31 (transmembrane protein 31)
- KRIT1 (KRIT1 ankyrin repeat containing)
- HSD11B1 (hydroxysteroid 11-beta dehydrogenase 1)
- GPC1 (glypican 1)
- FCN3 (ficolin 3)
- C3orf49 (chromosome 3 open reading frame 49)
- DISP2 (dispatched RND transporter family member 2)
- AOC3 (amine oxidase copper containing 3)
- PRCD (photoreceptor disc component)
- CLCNKA (chloride voltage-gated channel Ka)
- CLPSL1 (colipase like 1)
- ZNF112 (zinc finger protein 112)
- ZNF853 (zinc finger protein 853)
- SRGAP3 (SLIT-ROBO Rho GTPase activating protein 3)
- ATXN7 (ataxin 7)
- FAXDC2 (fatty acid hydroxylase domain containing 2)
- CTSV (cathepsin V)
- SORCS2 (sortilin related VPS10 domain containing receptor 2)
- ZSCAN25 (zinc finger and SCAN domain containing 25)
- SNW1 (SNW domain containing 1)
- NACA (nascent polypeptide associated complex subunit alpha)
- ARID1A (AT-rich interaction domain 1A)
- VASH2 (vasohibin 2)
- DNAAF3 (dynein axonemal assembly factor 3)
- TCF24 (transcription factor 24)
- HHAT (hedgehog acyltransferase)
- SLC1A2 (solute carrier family 1 member 2)
- GTF3A (general transcription factor IIIA)
- SORD (sorbitol dehydrogenase)
- MEI1 (meiotic double-stranded break formation protein 1)
- MED12 (mediator complex subunit 12)
- EEF1B2 (eukaryotic translation elongation factor 1 beta 2)
- RWDD1 (RWD domain containing 1)
- SDR42E1 (short chain dehydrogenase/reductase family 42E, member 1)
- TMEM161A (transmembrane protein 161A)
- PCIF1 (phosphorylated CTD interacting factor 1)
- JKAMP (JNK1/MAPK8 associated membrane protein)
- DYNLL1 (dynein light chain LC8-type 1)
- FOXJ3 (forkhead box J3)
- EXPH5 (exophilin 5)
- EPM2AIP1 (EPM2A interacting protein 1)
- LHPP (phospholysine phosphohistidine inorganic pyrophosphate phosphatase)
- SCART1 (scavenger receptor family member expressed on T cells 1)
- SYNE1 (spectrin repeat containing nuclear envelope protein 1)
- IFT38 (intraflagellar transport 38)
- PRKD2 (protein kinase D2)
- CLUH (CLUH binding protein of NUMT mRNA)
- MASP1 (MBL associated serine protease 1)
- MMP2 (matrix metallopeptidase 2)
- ATP4A (ATPase H+/K+ transporting subunit alpha)
- NUDT3 (nudix hydrolase 3)
- SLC37A3 (solute carrier family 37 member 3)
- TXNIP (thioredoxin interacting protein)
- DCLRE1C (DNA cross-link repair 1C)
- TMEM185A (transmembrane protein 185A)
- CMTM1 (CKLF like MARVEL transmembrane domain containing 1)
- STX12 (syntaxin 12)
- TRPC5 (transient receptor potential cation channel subfamily C member 5)
- WDR88 (WD repeat domain 88)
- GDPD2 (glycerophosphodiester phosphodiesterase domain containing 2)
- CHD2 (chromodomain helicase DNA binding protein 2)
- AMT (aminomethyltransferase)
- TIMM8B (translocase of inner mitochondrial membrane 8 homolog B)

Gene set: MLXIP
MLX interacting protein. This gene encodes a protein that functions as part of a heterodimer to activate transcription. The encoded protein forms a heterodimer with Max-like protein X (MLX) and is involved in the regulation of genes in response to cellular glucose levels. [provided by RefSeq, Mar 2014] (NCBI Entrez Gene Database, 22877)
